Organism: Homo sapiens
Source: Enrichr library HDSigDB Human 2021
Set type: gene signatures collected for Huntington's disease research
Resource: https://www.hdinhd.org/

Genes (1291):
MACIR, SLC35A1, OR2A4, TLR3, SEMA6D, LONRF3, CHMP2B, ID2, TUBB4A, WDR37, GRIA2, GLRX, PTBP2, ANGPT1, CP, TET2, ADGRL3, HNRNPH2, MAGEB16, KCNK9, SDC2, LRRTM1, ERMN, SLAIN2, ANO3,
H4C11, DCLK2, ZNF770, UCHL3, TAB3, ARL5B, LNX1, HPGDS, CLDN2, COBLL1, DENND5B, FANCC, OTUD6B, SP8, PCARE, OR6X1, COP1, ADAMTS6, STAT1, OR2T1, SATB1, SOX5, PCDH18, NEBL, PHF6,
TMTC2, PAUPAR, CSMD1, REEP3, YES1, FAM91A1, PLB1, PPP2R3C, LRRN1, COL9A1, RAD21, DUT, SS18, FER, OTX2-AS1, RNLS, HECTD1, BASP1, ROBO2, GALR1, MFSD6, CR1L, COL11A1, NDFIP2, FRMD6,
LYSMD3, EPHA3, COG5, NAA30, SCLT1, SNHG8, MEMO1, OR10Q1, SPCS3, ZC3H13, PPWD1, NDP, CCDC90B, SLAIN1, MARCKS, IL7, TMEM62, TAAR2, NRF1, ERCC8, AP1S3, ASXL3, NDUFA5, MARCHF3, CTNNA2,
MBNL3, ADGRL4, ZIC1, ERCC6L2, NRG1, RTN1, SIX1, OR52K1, CREB3L2, CYB5A, VASH2, IMPG2, TEDDM2P, RAG1, SOCS4, CD200R1L, SPRY2, CCNH, BIRC2, DYNC1I1, PAX6, OTX2, BMI1, VOPP1, PTPRT,
GPR155, ENOX2, SPRED1, CDC14A, OR2Y1, LMBRD1, SLC25A4, MRPL33, LIN7C, SOX11, CSMD3, EID1, TMEM243, EIF3E, TSPYL1, TLE1, KLHL23, SOX3, CPLANE1, RCOR3, PNN, OR2H2, ETV1, RANBP6, MYO6,
SEMA4F, HNRNPA1L2, ANXA11, VPS50, SYNE2, RESF1, APOO, ANKUB1, FAT1, TTC39B, GCNT1, SMARCAD1, BMP4, ZBED3, SEMA3A, ZBTB41, NBN, PDE4D, GTPBP10, NSMAF, PRDM5, BABAM2, CDK5RAP2, MAN2A1, PDGFC,
SMAP1, CASP3, HEMK2, HSD3B2, SUCLG1, MTTP, TMEM229A, WNT5A, RDH14, DIO2, CPEB2, ADAMTS1, STAM, CRH, MTHFS, CNTLN, AQR, CDH10, RUNX1, PHLPP1, RGMB, PCDH8, MFSD8, TMSB10, CHMP1B2P,
JADE1, GDI2, TLR4, SYTL2, STRN, CLDN12, FMN2, SEMA6A, CAPRIN2, GBP4, NAMPT, CASK, OR52K2, KBTBD7, TYW2, DHX36, MEP1B, ST8SIA4, COL12A1, ATR, PTPRD, ARAP2, FCHO2, APOOL, CNTNAP2,
OSGEPL1, NABP1, RHOBTB3, USP51, KCTD12, FAM171A1, CCDC34, ARID4B, TRIM23, N4BP2, SIAH3, SLC1A2, CREB1, VXN, SGO1, SLITRK2, FBLN7, PLXNA2, RGS7BP, NRG3, DCLRE1C, NNT, CHL1, ARHGEF9, DOCK11,
ITGA4, ZIC3, PITX2, YTHDC2, MACROD2, PRAG1, GAB1, STK3, CEP128, MIPOL1, ADGRL2, FRMPD3, HIKESHI, SIPA1L1, FGF20, ACVR1, SERINC5, H4C13, PRUNE2, HSD3B1, FOXD3, ZNF512, ARMC9, UNCX, PABPC5,
CLRN1, DTNA, CHM, RIN2, FRMD4A, SLC10A2, GADD45A, IBTK, KIAA1958, RNF150, NUDCD1, OR2A7, NR4A2, GLS, YAP1, OR1L6, MSANTD2, RPS6KC1, EPHA5, TBC1D8B, CHMP1B, AKAP6, PLCXD3, EOMES, OTX1,
FST, CXXC4, DIPK2A, ASCC3, NAALADL2, SNX13, LUM, DLG2, DIMT1, FBXO8, SCG2, GATB, CYYR1, UMAD1, PJA2, PCDH7, GMDS, NOL4, NRIP1, CDC40, TAS2R1, ZBTB10, CER1, KAT6B, TRAPPC2,
SYT1, H4C5, ZNF703, TDRD3, TNFAIP8, FOSL2, CRYBG3, GRID2, VINAC1P, DUBR, MARCHF8, BPNT2, CETN3, GRIN2B, ST18, RIT2, TSPAN2, PAPPA2, CDH18, ITSN2, GOLIM4, B4GALT6, PTH2R, CTAGE4, PRR16,
TENT4A, POC5, ARGLU1, GPR176, ITPR1, GPR68, ODF2L, ME3, C1GALT1, OR1Q1, EVX2, GOPC, KCTD1, DHX29, WWC2, MUSK, DIS3, SLC30A9, TSC22D2, GNPDA2, ABL2, TRMT13, ATF6, CCNC, SMIM14,
PTCHD1, FSTL5, NAP1L3, MARS2, TSC22D1, ATP8A1, LMNB1, FLRT3, ARL14EP, KANK4, OR10AG1, FYCO1, POU3F2, BHLHE22, ARMCX5, KLF6, AKAP11, SLC35F4, FMR1, RNF217, MRPS30, SEM1, SEPHS1, RNF146, EHD3,
TTC39C, SOX4, BMP5, PPM1L, FGFBP3, LHX9, CCSER1, PRPF38B, TMEM144, SPAM1, G2E3, BBS10, HEY1, PEX7, OR4A5, USP6NL, SFRP4, STXBP5, H4C9, RANBP3L, CDH13, GALNT7, RSU1, UNC5CL, SMPD2,
GALNTL6, PHLDA1, NUP50, YTHDC1, EPHA7, TIMM9, BRWD3, POU1F1, RNF128, CXCL2, ENOX1, FOXC1, STOX2, UBE2J1, MTX3, TLX3, GALNT15, BCAT1, ZNF488, COX7C, PREX2, PHTF2, MRPL13, SLC39A8, PCDH9,
XKR4, LIMCH1, TNR, EFNB1, OTP, TMEM168, PHEX, RSPRY1, PRPF18, TRIM55, PGGT1B, PPP1R3B, SLC2A9, ENAH, PRKN, LHFPL2, ADAMTS5, VWA8, GPATCH2, SERPINB8, CREM, LRBA, DHFR2, NBEA, FUT9,
TMSB4X, IRS2, EDEM1, ELMOD2, RPRM, SFI1, MAGEE1, DMXL1, CTAGE8, MCC, RPA3, AP1S2, ZBTB20, DEPDC5, KLHL15, MAP3K8, HCN1, EDIL3, LRRTM3, KCNH1, DGKI, NDST3, COMMD6, SLITRK6, SLC1A3,
SERBP1, BEX1, RMND5A, CDH2, KCNQ3, H4C14, TRAF3IP2, DNAJC15, SHLD1, BMPR1B, PHOX2B, PLPP1, FOCAD, KDM4C, STRIP2, KRIT1, PYROXD2, CXCL1, PKN2, LRTM1, ALX1, ERCC5, PSMD6, H4C1, CITED2,
ILDR2, ZBED4, TAAR3P, KCNAB1, MYT1L, MMS22L, PLEKHM3, ALCAM, STPG2, SCML4, TSGA10, PROX1, REP15, GLCCI1, XRN1, SCFD1, NAV3, PLCB1, PMS1, PCDH17, H4C12, CENPC, NCAM2, SV2C, OR2A2,
PIK3R1, NR2F1, RNF112, CDKAL1, HS3ST5, LRRN3, CCNO, LARP1B, CACNA2D1, FBXL17, RPS6KA6, INHBA, DHRS7, INTU, SORBS2, ORMDL1, GPR87, NT5E, SPTSSB, DMTF1, DIAPH2, H4C3, RNASEH2B, GBP7, ATOH1,
OR6S1, NEIL3, ARHGAP15, RIOX2, ATOH7, TNFSF11, WDR41, RPL22L1, POU2F1, ANKIB1, ANGEL2, AGA, MDN1, NDUFS4, SPART, BET1, GJA1, ZEB2, OR1L4, MTUS1, RNF141, ADGRB3, KERA, SOCS6, LGR5,
SMYD2, CLCN3, UFL1, ZBBX, TSPAN33, TSPYL6, GTF2B, TMPRSS11A, ZNF503, ACOT9, CTAGE15, SIM1, CFAP61, SGCE, PLIN2, BICD1, TIGD2, HAPLN1, LRFN5, MED12L, PXYLP1, CENPK, FGD6, CADPS, EPM2A,
SSBP2, BRINP2, DENND2A, MOCS2, SP4, CNTN4, FZD7, PHIP, SLC33A1, DGKB, MAP9, DGKH, MECOM, CDS2, SAMTOR, CTSV, KIAA1549, CFL2, SLC6A15, DCLK1, KCNN2, KY, ZIC4, ARL13B, JUN,
TSPYL5, PCSK2, ALAS1, SHOX2, MBLAC2, SGTB, NTNG1, C6, SIK2, KIAA0040, PKIA, TGIF1, RAB11FIP2, TNC, PHF3, IL17RD, ATPSCKMT, CCDC148, METTL18, CWC27, CERKL, KLHL28, KIF16B, SSPN, INTS13,
DNAJC1, ANAPC1, CRIM1, BCL2L11, EMCN, MARVELD2, TMEM135, CNRIP1, GPRC5C, CNTN6, SORBS1, SLC40A1, ARB2A, PRPF39, HNRNPA1L3, MTDH, PLGRKT, DPYSL3, ZNF654, RNF144A, HS6ST2, MNAT1, ESRRG, NECTIN3, CDH8,
HSD11B1, FRZB, SENP7, PLXDC2, ACVR1C, LCORL, DENND11, CSRP2, PHF14, TRAM1L1, EBPL, GPR22, FARS2, SELENOT, AGPS, QTMAN, LGR4, HLTF, ARFGEF1, BACE2, FANCL, PRKACB, ARHGEF38, NPC1, ST8SIA3,
ZDHHC17, ERI1, NKAPL, CCDC181, NOVA1, LRRTM2, NFIB, RIC3, BIRC6, HNRNPLL, EBF2, NUP37, PEX1, PIP4P2, DOP1A, IL1RAPL1, TTC39DP, MOSPD2, FAM171B, HACE1, RRAGD, MCM9, CAMK1D, PCDH11Y, ABCA4,
PIBF1, LEP, PTPRK, ZCCHC2, KLF7, FREM1, FOXG1, RPL37A, SYBU, RLN1, DMAC1, INO80D, TMEM106B, CCDC3, GSDME, BHLHE40, TMA16, CRBN, SRP9, SH3BGRL2, KCNH7, SPIN4, ABI2, IFT70B, PIKFYVE,
TBL1XR1, BAMBI, ATL1, SLITRK5, EFNA5, LARS2, MFHAS1, ITGA1, GHR, PARP8, MMP16, MIR17HG, MINAR1, EVC2, USP25, ZXDB, IGSF10, LRRC4C, SLC2A12, TBC1D4, RELCH, LRRC32, SLC9A9, DCTN6, ATP6V1H,
MKLN1, H4C2, H4C15, ABHD13, FIP1L1, CELF2, PIGN, PSMD14, RNF152, FOXP2, CHRNA2, NRN1, TMEM65, ZFHX4, ACER2, PRDM10, STEAP2, H4C8, OSR2, NGLY1, TNFAIP3, TRAM2, SLC60A2, LDOC1, CR1,
CTAGE1, CXCL3, NDUFAF4, RABGAP1L, MRPL32, IFT70A, MAP2, SEC63, GSPT2, RASSF2, PKIB, RARS2, EPDR1, PDZD2, CD200R1, NET1, PICALM, MICAL1, CPLX2, ACOXL, SGCG, MSH3, TAF2, CYTIP, DSC3,
UBQLN2, GCLM, NRXN3, NXPH1, DDO, LPGAT1, ARRDC3, NT5DC1, GAS5, PTCHD4, SPON1, SGMS1, SEC16B, GPRIN3, PFN4, COL27A1, H4C16, KIAA0586, PCDH10, FAM81B, FAM110B, SLC38A9, BHLHE41, LGI1, NMT2,
GIN1, EDAR, LANCL2, DNAH5, CENPW, WDHD1, TMEM161B, DPP4, TAAR5, PPFIBP1, LGI2, GJA5, CYP51A1, MMRN1, OPTN, P2RY14, BORA, WDR75, METTL21A, ORC5, STMN2, TANK, OR4A8, DLX6, KDM6A,
MPC2, SYT14, MEF2C, HNRNPA1, COX6C, TBR1, MTERF1, UPP2, FAM149A, EFNB2, SNCA, NLN, TBC1D5, USP53, TCHH, SERPINB2, CALD1, LPIN2, HBP1, RALGAPA1, ULK4, SH3KBP1, SYPL1, SH3YL1, PGAP1,
SBF2, DIPK2B, HSPB3, BCL2, MAF, HMCN1, NBEAL1, TBCK, NLGN1, MAB21L2, PM20D2, NEUROD1, SERTAD4, TRAPPC5, SYT4, MAP3K7, GK5, CTSO, ICOS, KLHL32, MICU3, USP38, GJB1, ATG4C, CTAGE9,
ELAVL2, INTS7, STX19, TNS1, POT1, ATXN7L3B, NELL2, FAM13A, ITGA2, CBLN3, AGBL3, SLITRK3, AIMP1, INPP4B, DNAH11, FKBP3, RAPH1, FGF13, TLCD4, ZNF711, TMEM64, BBX, CDH20, DPPA2, RTTN,
ODR4, SMCHD1, MPDZ, AMER2, DYNC1I2, CEP44, MIA2, MIB1, TRPS1, AMN1, HERC3, RPL37AP8, MEOX2, UBA6, PIN1, PERP, MINDY4B, SPAG17, VPS13B, TMX4, SCAMP1, H4C6, MCTP1, LMBRD2, RAD17,
FZD1, GPATCH11, MSN, NUDT15, NHSL1, PSME3IP1, FAM184B, SCD, NYAP2, GPR150, IGFBP5, IPO11, NEMP2, ELF1, THBS4, NEUROD4, SKAP2, LANCL1, AP5M1, MUC15, RASA1, PAQR9, OR2A14, FAM174A, UPF2,
CTNND2, PTPN14, PDE3A, TGFBRAP1, CLU, DNASE2, SMAD1, PPP2R2B, RALGAPA2, MANEA, PHKB, SUGT1, SSX2IP, ATG5, ANKRD28, MNDA, RASAL2, NHLH2, MIR9-2HG, KLHL9, SMIM10L1, AOAH, MITF, MT3, TLL1,
MEGF9, PPP1R9A, NAA16, CSTF2T, SMIM30, ATP5PB, RAP2B, RNGTT, KCTD8, TP53BP2, AGK, RWDD3, CENPF, CTSL, INKA2, FGF12, CPAP, SUCO, CTAGE6, ARC, ZMYND11, MBNL1, SLCO2A1, CD2AP, SLC39A10,
BTG1, ERBB4, ARMH4, TCEAL1, FOXQ1, CNR1, HDX, TMPRSS11D, FEM1C, DUSP4, SVIL, EMB, ASTN1, PCDHAC1, GATA6, MPPED2, LRP1B, GPR85, KLF5, ZFP36L2, TRIB1, ANKRD34B, KIF5B, WASHC3, UNC5C,
IL20RB, VIM, SLC30A8, VCL, SERPINB1, SAV1, H1-4, MYO10, IGFN1, APPL1, TMEM209, ELAPOR2, TRHDE, SLITRK1, SERPINI1, ADCY8, PYROXD1, CHIA, HAL, SULT6B1, DTD1, TPBG, NEK10, ARHGAP5, SLC16A12,
FANCM, UNKL, FAM181B, POU4F1, YTHDF3, TRIQK, H4C4, DMD, BTBD3, SEMA5A, SFMBT2, PRCP, CLTA, NCKAP1, HSPA4L, AVEN, ARL6, CSNK2A2IP, P2RY13, GUF1, ELMO1, MYO1B, QSOX1, CHGB, GRAMD1C,
KRTAP11-1, TOGARAM1, SLC13A1, ARL15, ABCD2, ZDHHC21, OSBPL1A, CDH7, KLHL1, FBXL3, MTLN, DCN, GDAP1, SNX18, KIF18A, RNF122, NAP1L2, ANKRD16, RGCC, TMEM128, SPRY1, FOXA1, DCAF6, DPH5, TDO2,
TMEFF2, NR2F2, DHFR, B3GAT2, EAF1, DCUN1D1, UTY, HIBCH, SWAP70, AKAP9, CCSER2, GPR161, SCARB2, EEA1, RIPK1, MRPL39, DCTD, DSG2, NUDT5, ROBO1, NCALD, MTCL3, U2SURP, DENND1B, CTNNA3,
ATAD2B, DACT1, TMEM167A, NYX, CNKSR3, LMO4, CMYA5, ETS2, PELI2, SLC4A10, CDKL2, COMMD3-BMI1, TMEM260, MLLT3, ITPR2, NMRK1, SLITRK4, SACK1A, CAV2, GBP5, CFLAR, ZXDA, ELP4, LEKR1, LYRM2,
HPS3, IL6ST, MAD2L1, TMEM156, SOD3, OR2H1, TUSC3, SP9, HOMER1, SLC35A5, LMNTD1, OXNAD1, EXOC5, PPIP5K2, PABPC1L2B, CBLB, DPP10, PCDH11X, BDNF, RGS2, BEX2, BRINP3, POU3F3, SIAH2, NSUN3,
CASD1, INO80C, CDK14, APBB2, EXT1, EXOC4, DIRAS2, PRORP, WASL, DSEL, AHI1, SYNPR, RAB3C, MINDY3, TSPAN13, PLK2, BTD, JMY, MAPK1IP1L, CLN5, MAGI2, PSD3, ENC1, CEP83, CYP1B1,
CALB1, TMPRSS11GP, PRMT6, EXTL2, KLHL5, PYHIN1, CADM2, FGF9, SAMD12, RLN2, TSC22D3, PLPP6, STARD3NL, MDGA2, LZTS3, CAPZA2

Set: Genes Up-Regulated In Mouse Granule Cells Vs Basket Cells GSE101914
Study: GSE101914
